# BRD-A68797623

Organism: Homo sapiens
Source: Harmonizome dataset LINCS L1000 CMAP Chemical Perturbation Consensus Signatures
Set type: small molecule perturbation
Association: gene-small molecule associations by differential expression of gene following small molecule perturbation
Measurement: gene expression by L1000 assay

Increased expression (302):
NFATC4, RHOA, PFN1, ZNF710, RAB11FIP2, SLCO5A1, KAT6B, ADAM9, COG4, CREB3L2, CALCA, RPS17, LMO3, EDA, REEP5, PAK1, RBM25, SCFD1, CASP7, SNRNP27, PRPF40A, MRPS2, CXCR3, ATP6V1B2, WASHC4,
USP8, CCNJ, TWF1, GHRHR, ATP2B4, TREH, CYP7B1, NGDN, CYRIA, CCSER2, PRDM10, KIR2DS4, TBX19, EXOC6B, THOC1, SECISBP2L, CUX2, VPS13C, TMEM87A, ADI1, MOB1A, POU4F1, TGM4, CGB3, PTBP2,
PLAU, SH2D2A, TNS1, CLK4, PGAP1, RAB22A, LHFPL6, KLHL21, PIK3CA, GALNT3, RPS3, ENPP1, IL13RA1, TUBA1C, FBXL12, DDX1, GOLGA4, CACNA1G, EFR3A, BLZF1, RASAL1, SORL1, RALGAPA1, CCS, LRP1,
ANGPTL2, PGC, CXCR4, HNRNPA1, SUB1, LRCH4, VPS4B, GARNL3, COMT, GPN1, SLC35D1, OLIG2, HNMT, TMED2, GATM, ROCK2, NT5DC3, PTPN22, ABHD6, EFCAB14, PLAGL1, IFIT2, AURKB, HIBCH, HBD,
CREB1, UQCRB, TSPO, PTN, NKTR, CCP110, ITGB6, ADPGK, MVD, AZF1, ACIN1, ROBO3, MT2A, KHK, POLR1C, ANK1, SOCS6, DYNLT3, PPT2, COPS7A, PPP2R2A, COX7B, RECQL4, MERTK, SHTN1,
PAPOLA, FAM107A, BCL2, ARHGAP17, GTF3C3, EPHB2, TARDBP, RO60, PITPNB, NME8, TNC, CAMK2N1, SIGLEC7, RAB14, ATF2, SLC11A2, ATP5F1A, CAND1, RPS26, FLRT1, NSFL1C, PLCB2, CIDEA, E2F8, PSCA,
F11, SEC24A, BRCA1, FGF23, FCGRT, HSP90AA1, THUMPD2, ANPEP, EIF2B4, PROSER1, ABCG5, CYP2A13, ALOX15, R3HCC1L, FCHSD2, GLDC, RAB25, GORASP2, NRBP1, PRP4K, C9orf78, AHCTF1, H2BC9, FMR1, DYNC1LI2,
ARHGAP21, PIK3R1, HMG20A, FAT2, CRBN, ZNF516, KITLG, GH2, KLK12, FASTKD2, KLKB1, MYO7A, ASCL1, CTNND2, AHSP, NFAT5, ATP5MF, LRRC40, TARBP1, ERCC3, AOC4P, TRHDE, TMEM176B, XYLT1, SLC39A2,
SMCHD1, PPP1CB, N4BP3, RAPSN, HNRNPA3, CIT, SLC2A10, NDST4, MT1HL1, TNFRSF11A, APLP2, TMEM70, FCER1A, DCLRE1B, ZNF266, NHLRC2, TFAM, NCOA4, TMEM176A, TAS2R10, SPEN, ARHGEF40, COQ10B, SEC23A, TUBA1B,
SLC10A2, SLCO2B1, ALAD, TCHH, FAIM2, NDUFV2, FASTKD1, METTL17, FMO4, MLH3, ING3, DDB2, CCNT2, ACTB, FMO1, CSH1, VAPA, TBC1D2B, SLC15A1, MREG, C1orf115, ZBTB6, AMD1, AK4, FBXO2,
TNFRSF1A, RHOB, HBB, COL8A2, NPTXR, EZH2, DHX38, LTN1, TBX5, MSC, OPA1, SERPINB10, PXDC1, AKAP13, CADM1, FMO2, MEF2D, FSHB, BUB3, TRIM36, PDX1, MED23, CERS6, SLC39A8, TM6SF1,
IDO1, TMX1, ARHGAP5, LYZL6, FRS2, PSMC1, ELOA, GFOD1, RNF128, HMGB1, NCSTN, OS9, CALCB, SEMA4A, DDIT3, TMEM131, THEMIS2, EPHA4, SLC6A20, KIF20B, WIPF2, INKA2, POLG, ZC3HAV1, SREK1,
PDSS2, B3GNT3

Decreased expression (370):
TBX2, P4HA2, TMEM80, MSH3, EIF3F, FAIM, MZF1, DUSP14, AOPEP, KIAA0319, CRK, PTDSS2, POM121L9P, MAGEH1, GTF2H3, NFKBIE, ATP8B2, RUVBL1, CHMP2A, GUSBP3, GTPBP3, ZNF318, PDE1A, FAF1, RARB,
R3HDM4, EVL, ZSCAN18, UBA2, JADE3, FAM20B, CCR4, DZIP1, PDE1C, ZNF778, SIGIRR, GLB1L, CA5B, FANCE, DSP, CENPBD2P, PART1, SLC17A5, ZKSCAN8, RALGPS2, UTP14A, GNL3L, TAF10, ADGRF1, DEAF1,
DIXDC1, ZNF544, MYRIP, ELP4, EIF3I, EPB41, POLDIP2, DBH, SMCP, DPEP3, SIRT3, ZNF821, ZC2HC1C, SH2D3C, LIMD2, TMEM147, GTF2A1, ERI3, NDST3, MNT, FXYD2, ZNF587, TCP11, NUP62CL, CSNK1G2,
CHODL, SPN, ZNF652, ZNF16, DNAJC4, IL26, CEP70, CDADC1, ARFIP2, NR2C2, PFDN6, MRPL3, BACE2, NBR1, HIP1, ZNF8, SSTR2, NEURL1, NELFE, BDNF, SLC16A5, HGF, HSPBP1, UBE3B, ZNF606,
G6PC3, INTS7, DLG3, IQCK, CDR1, ZNF177, STC2, DLK2, AMZ2, KBTBD4, GNA11, ANKRD1, F2R, ZNF611, OR51E2, TLX2, ZNF221, CRYBA1, ZNF764, LAMA2, ANKMY1, AKAP8L, TRIM8, NOX1, NR4A2,
IFITM1, TTC12, MYH10, PDCD2, MPPED2, ADGRL2, ACACA, GRIA3, CAPRIN1, SPATA6, SPAG11B, DCUN1D4, TFDP2, LRP2BP, SNHG32, IFT88, DYNC2H1, ZNF140, ACVR2B-AS1, YAP1, DDX10, NELL1, ZKSCAN1, PHF7, DXO,
PDK2, IFITM2, FBXL18, AVPR1B, VPS35, EPPIN, OPCML, CASP6, XRCC2, TMEM131L, MMP2, AKAP5, SAYSD1, HSPA12A, SCAMP4, ZNF669, TGFB2, CFTR, FCAR, PTGES, ACSM1, IMPG2, CDC42EP4, METTL22, PSMB1,
CA4, DHTKD1, KLK1, SPEF1, CTAG2, TNFRSF1B, ZHX3, GGT5, LRP3, GEMIN8, CLIC1, LTB, GPX4, RIMS1, MEX3D, FBXW7, STIM1, AKAP4, NRIP2, CST2, ACTMAP, DNAI2, ODF1, TEC, FPR1,
C8orf33, DOK3, ORC2, RRAS2, ADRA2A, MCCC2, ADAMTS6, MRPL40, TMEM156, SLC12A6, RBMS3, RIPOR2, USE1, HMGN4, GATA3, JMJD4, TRIM27, GPR176, METTL8, POLR2C, LOX, MPHOSPH8, BCAS3, PRAF2, KCTD12,
NINL, CCIN, PYCR3, MOK, STAT1, HDAC1, EDIL3, MRS2, PEX1, ZSCAN9, ABHD18, COL6A3, CCR6, KCNJ14, GPR75, PSEN2, CEP112, THOC5, SMAD6, REM1, CD79B, ZSWIM1, CLEC4M, ERCC4, ZNF7,
HCRT, NMUR1, RHBDF1, NMBR, RASSF9, IGBP1, SLC25A46, WDR45, LSM14B, POM121L2, KCTD20, ADAM20, GSTZ1, CBY1, EXT2, WRAP73, SNHG20, IRAK4, JPH3, NAGLU, NINJ1, MID2, LRRC37A3, MMRN1, SGSH,
CD320, KIF3B, DNAAF8, TLE1, ST7L, COX11, CSNK2B, CST5, TRIP11, BMP6, MEGF8, MS4A1, ACTR8, KRT18, ATP9A, NR1H3, RAD17, GPR173, GRIK3, CDC45, CTDSP2, MCUR1, GPRC5C, TRMT2B, BRINP1,
NFIX, TRO, POGLUT2, LYRM9, IFT140, FCN1, IFNA21, GP2, DNAH7, GABRB2, EFCAB6, ADORA2B, CCDC177, SIRAL2, RPS6KA3, DCAF7, CHST15, NT5C, EPB41L1, ADSL, WNT4, NCF2, CYLC2, BANK1, PHOX2B,
CTBP2, PTP4A3, F7, CDKN1C, SLCO1B3, POLR1HASP, EXOC2, LDHA, SOX30, YWHAB, VSTM4, USP27X, E2F3, AP4M1, EIF2B3, SLC22A8, CDK5R2, ENOX2, COQ7, DGKE, FOXRED2, NXPH3, BBS1, FGF7, DCLK2,
GRIN2A, SNAPC1, PTH2R, LYL1, P4HTM, NME6, CHIT1, PDCL, VPS28, NDUFS7, ERCC8, DENND5B, ZNF280B, SMIM14, RHO, RRAS, TCF7, ATF6, ZNF202, PPID
